Set: Belzutifan_LS 180
Species: Homo sapiens
Database: Harmonizome dataset Tahoe Therapeutics Tahoe 100M Perturbation Atlas
Description: Belzutifan perturbation in LS 180 cell line (Tahoe Therapeutics)
Set type: drug perturbation
Association: gene-drug perturbation associations by differential expression of gene following drug perturbation
Measurement: gene expression by RNA-seq

Increased expression (100):
- SLC12A2 (solute carrier family 12 member 2)
- HSP90AA1 (heat shock protein 90 alpha family class A member 1)
- ATP1B1 (ATPase Na+/K+ transporting subunit beta 1)
- TPT1 (tumor protein, translationally-controlled 1)
- FTL (ferritin light chain)
- H1-0 (H1.0 linker histone)
- PIGR (polymeric immunoglobulin receptor)
- EREG (epiregulin)
- LGR4 (leucine rich repeat containing G protein-coupled receptor 4)
- CALM1 (calmodulin 1)
- ARL6IP1 (ARL6 interacting reticulophagy regulator 1)
- SOX9 (SRY-box transcription factor 9)
- DSPP (dentin sialophosphoprotein)
- TGFBR3 (transforming growth factor beta receptor 3)
- NEBL (nebulette)
- FOXP1 (forkhead box P1)
- HSP90AB1 (heat shock protein 90 alpha family class B member 1)
- ACTG1 (actin gamma 1)
- TIPARP (TCDD inducible poly(ADP-ribose) polymerase)
- ZBTB20 (zinc finger and BTB domain containing 20)
- ITPR2 (inositol 1,4,5-trisphosphate receptor type 2)
- CD44 (CD44 molecule (IN blood group))
- FTH1 (ferritin heavy chain 1)
- ETS2 (ETS proto-oncogene 2, transcription factor)
- ERC2 (ELKS/RAB6-interacting/CAST family member 2)
- PELI1 (pellino E3 ubiquitin protein ligase 1)
- IFIT2 (interferon induced protein with tetratricopeptide repeats 2)
- LMO7 (LIM domain 7)
- KLF5 (KLF transcription factor 5)
- ELF3 (E74 like ETS transcription factor 3)
- RPL12 (ribosomal protein L12)
- NPM1 (nucleophosmin 1)
- PTMA (prothymosin alpha)
- PARD3B (par-3 family cell polarity regulator beta)
- SMYD3 (SET and MYND domain containing 3)
- RPL4 (ribosomal protein L4)
- BNIP3L (BCL2 interacting protein 3 like)
- SYNE2 (spectrin repeat containing nuclear envelope protein 2)
- DNAJA1 (DnaJ heat shock protein family (Hsp40) member A1)
- EIF1 (eukaryotic translation initiation factor 1)
- ARL15 (ARF like GTPase 15)
- RPS12 (ribosomal protein S12)
- YWHAB (tyrosine 3-monooxygenase/tryptophan 5-monooxygenase activation protein beta)
- DSG2 (desmoglein 2)
- MXI1 (MAX interactor 1, dimerization protein)
- FAM13A (family with sequence similarity 13 member A)
- MUC13 (mucin 13, cell surface associated)
- HSPA8 (heat shock protein family A (Hsp70) member 8)
- ACTR2 (actin related protein 2)
- NFAT5 (nuclear factor of activated T cells 5)
- ARHGAP42 (Rho GTPase activating protein 42)
- EXPH5 (exophilin 5)
- EIF4G3 (eukaryotic translation initiation factor 4 gamma 3)
- EHF (ETS homologous factor)
- LGR5 (leucine rich repeat containing G protein-coupled receptor 5)
- IRF2BP2 (interferon regulatory factor 2 binding protein 2)
- LOC102724023 (glutamine amidotransferase class 1 domain containing 3B)
- RSL1D1 (ribosomal L1 domain containing 1)
- PDZD8 (PDZ domain containing 8)
- EIF3A (eukaryotic translation initiation factor 3 subunit A)
- SRP14 (signal recognition particle 14)
- TMC5 (transmembrane channel like 5)
- H1-4 (H1.4 linker histone, cluster member)
- ALDH3A2 (aldehyde dehydrogenase 3 family member A2)
- PTPRR (protein tyrosine phosphatase receptor type R)
- PRPF40A (pre-mRNA processing factor 40A)
- ENO1 (enolase 1)
- TMTC2 (transmembrane O-mannosyltransferase targeting cadherins 2)
- SORL1 (sortilin related receptor 1)
- SPATA13 (spermatogenesis associated 13)
- SKP1 (S-phase kinase associated protein 1)
- PTBP3 (polypyrimidine tract binding protein 3)
- RPL7A (ribosomal protein L7a)
- DOCK5 (dedicator of cytokinesis 5)
- MUC17 (mucin 17, cell surface associated)
- MACROD2 (mono-ADP ribosylhydrolase 2)
- ATXN1 (ataxin 1)
- CALM2 (calmodulin 2)
- RPL6 (ribosomal protein L6)
- BCAS3 (BCAS3 microtubule associated cell migration factor)
- SAMD12 (sterile alpha motif domain containing 12)
- RPS27A (ribosomal protein S27a)
- PLAUR (plasminogen activator, urokinase receptor)
- SPATS2L (spermatogenesis associated serine rich 2 like)
- CEACAM5 (CEA cell adhesion molecule 5)
- PRDX1 (peroxiredoxin 1)
- PCBP1 (poly(rC) binding protein 1)
- NME2 (NME/NM23 nucleoside diphosphate kinase 2)
- NEDD4L (NEDD4 like E3 ubiquitin protein ligase)
- PTGES3 (prostaglandin E synthase 3)
- UGT1A6 (UDP glucuronosyltransferase family 1 member A6)
- BBS9 (Bardet-Biedl syndrome 9)
- PSMA7 (proteasome 20S subunit alpha 7)
- RPS2 (ribosomal protein S2)
- RAD21 (RAD21 cohesin complex component)
- KLF6 (KLF transcription factor 6)
- FYTTD1 (forty-two-three domain containing 1)
- NCOA7 (nuclear receptor coactivator 7)
- GOLIM4 (golgi integral membrane protein 4)
- SET (SET nuclear proto-oncogene)

Decreased expression (100):
NPSR1, SLC7A11, CD55, HSP90B1, TMSB10, ITGA6, GRIN2B, VCL, HSPA5, NDRG1, MUC5AC, GAPDH, VEGFA, FAT1, LOC112694756, PHLDA1, LAMA4, PKM, GREB1L, GMDS, FLNB, BCAT1, PSD3, ANTXR2, ACTN4,
ANXA2, MUC6, IARS1, MACF1, VMP1, RCOR1, EGR1, GFPT1, POTEF, ANKRD11, ZFAND3, CALB1, RBPJ, MDM2, EEF2, SPAG9, SEC31A, FHL2, LRCH1, FBXO11, HMGA1, ERO1A, YBX1, GRB10, NCOR1,
MUC5B, ITGB1, TTC3, SLC35F3, TFG, SLC20A2, RNF145, CALR, SCD, RBM39, RAB3GAP1, FNBP1L, P4HB, MYO1E, MPRIP, ARF4, SRRM2, NCOR2, PARD3, MYH9, GSK3B, EFNB2, AGAP1, COPB2, CNOT1,
MSI2, FRMD5, TSC22D2, FOXO1, KRT8, EEPD1, LDHA, SPTBN1, MXD1, KDM4B, FOXO3, APBB2, KDM4C, S100A14, MBNL2, SFPQ, NALF1, ONECUT3, CEMIP, RIN2, PRG2, GLS2, ZSWIM6, MORF4L2, MON2
